# SARS-dORF6_72Hour_23935999_GSE47960

Organism: Homo sapiens
Source: Harmonizome dataset GEO Signatures of Differentially Expressed Genes for Viral Infections
Set type: virus perturbation
Association: gene-virus associations by differential expression of gene following viral infection
Measurement: gene expression by microarray

Increased expression (300):
MOSMO, TRIM69, NLRC5, RNF144B, IFITM1, HERC6, MID2, IGLL1, UIMC1, TNFRSF14, ARRDC4, XAF1, PSME1, ISG15, MBP, TRAF1, IFITM3, IFIT5, PARP14, IFI44L, SCO2, PCK2, MX1, IFI6, UBE2L6,
ASNS, IFIT1, TRA2B, USP18, CARS1, OAS3, SLC25A38, PARP9, PER2, KALRN, TRIM41, BNIP2, AJUBA, MATN1-AS1, IRF7, DHX58, UBQLNL, UNC93B1, CEBPG, SLC3A2, CEBPD, DDX60, RIGI, GABPB1, LCAT,
PLSCR1, HSH2D, ZNF398, STX3, ZNF107, ALG2, NOC3L, RNF139, IFITM4P, UBC, STAT1, NBPF15, MARS1, EPSTI1, BLZF1, SLC25A13, TRMT44, SLC25A32, STAT2, NMI, RNF4, RBMS2, MRPS6, ATF4, SLC19A2,
TRPV1, E2F4, HAPSTR1, CRY2, HERPUD1, FCGBP, TARS1, OVOL1, ZNF433, OSGIN2, AFAP1L1, EIF2AK2, RBBP6, CRYBB2, ZCCHC8, ZNF329, IFITM2, TNFAIP2, GBP5, SLC25A29, TRIM27, JDP2, TRIM22, DNAJC25, LOC399491,
CHMP5, POLR3D, METTL4, ZNF79, MDM4, NR3C1, ZNF875, ZC3HAV1, SAMD9L, OASL, IRF9, SLC27A3, MINDY2, NR1D1, ZNF266, PPM1D, SAMHD1, UTP15, B3GNT2, CEBPE, EMP1, CCNYL1, ETV7, TTC38, GTPBP2,
SLC25A33, MICB, IFIT3, PISD, MYRIP, CWC25, FAM90A1, SLC15A3, SAMD9, XRN1, SMG1, SELENOI, NAGLU, LRRC37B, SNAPC4, DHX36, SP110, ZNF276, ZNF200, NUB1, ZNF274, PARP10, IFI44, RBMS1, H3C7,
AARS1, PRDM4, IFIT2, SPNS2, IFI35, PSME2, ZNF584, CASP7, OAS2, DDX60L, DCUN1D3, ZNF583, CENATAC, S1PR2, PSPC1, TIGD2, LGALS3BP, MED26, ODC1, PHAF1, CSRNP1, C1GALT1, PPP3CC, ASH1L-AS1, HERC5,
CCNL2, ISG20, TBC1D3P2, NFKBIA, TMEM105, SNHG12, PNPT1, NFKBIE, SIK2, SP140, ZC3H12A, PELI1, MT2A, KLF4, PARD6B, SLTM, RAB3IP, RELL2, SP100, SMG1P1, QKI, COG3, IFIH1, CARINH, TRANK1,
RNF115, ZFYVE26, ZRSR2, ZNF672, GPBP1, OTUD3, YTHDF3, SNIP1, UBE2D3, TBCC, RTP4, RIPK1, CFLAR, ZNF627, RSAD2, CARD16, MMAA, LRIF1, CPT1B, YJU2B, CLEC18B, DHX35, DUSP16, SMCHD1, ADO,
NFKB2, NXT1, MXD1, TRIM44, BUD13, FNBP1, KIAA0513, PPCDC, TOR1B, ZMYND15, SERTAD2, TLK2, INPP5E, CCT6A2P, TMEM140, ZNF562, LOC100507217, FNBP4, TBC1D3F, MPP3, TMEM51, ADAR, SECTM1, TET3, KLF10,
RAD9A, CRY1, CEP95, ABAT, TMEM184A, JAK2, GON4L, ZBTB10, YRDC, SNX25, SHMT2, ITPKC, TBC1D20, RASSF9, FER1L4, KLHDC10, ALPK1, CACNB1, WDR90, PPM1K, PKD1, TIPARP, PLD6, DUSP5, SFPQ,
DEDD2, ZNF764, PGLYRP4, LAP3, CRKL, PUS7, CCNL1, SHFL, PTCH1, LGALSL, TRIM14, SYDE2, CBX4, RGS16, PFKFB2, LONRF3, RFX5, DUSP3, SLC20A1, A1CF, SLC25A28, KLHL29, SLC25A25, BTN3A3, TAB3

Decreased expression (300):
FBXL4 ATP5MC2 REXO2 COA3 RNF5 MRPS24 CHADL TALDO1 THAP8 CMTM4 TMED8 WBP1 NDUFS6 TDP1 MCRIP1 PRDX6 HS2ST1 ATP5F1B PRMT2 REX1BD ARL2 FIBP ABHD14A RBP7 DFFA
MOB1A FDXR CDK5 RTN3 DCTN3 HADH ZNHIT1 CUL5 MACROD2 SNRNP25 PMPCA GOLPH3 PSMD4 WDR13 C3orf18 DECR2 TMOD3 STYX VPS37D FAM149B1 UBE2A AGPS NTPCR LAGE3 CBX5
SPG21 VAMP7 VKORC1 UBE2D4 SWSAP1 DCTN2 VMA21 TMEM203 EIF3C SRP14 PGPEP1 KIAA1191 H3-3A MRPL51 DEMA1 TPRG1L HTRA2 NUDT14 NIPAL3 MAEA FITM2 FBXO27 MRPL41 PARVA MXRA7
ACYP2 RAB40B ZSWIM7 SRSF8 ADGRA3 CUL4A ROMO1 RB1CC1 H4C12 MORF4L1 PERP B3GALT4 HDDC3 LOC729887 THRAP3 CASD1 RBBP4 RPS20P27 GALNT7 ATP6V1F FAM114A1 NDUFA3 CERT1 POLR2L SAMM50
ZFTRAF1 GFER TCTA TAMM41 FAM50B EXD2 KAT7 LHPP RNPEP IMMP2L RHOA HTATSF1 TUBA4A UBE2L3 VTI1B USP39 LOC642852 GLRX2 FBXO2 XRCC1 SPR COX16 EMC4 BTBD8 GET3
METTL6 KLHL24 NDUFB2 PIGX SNRPD3 RPS6P6 SHTN1 ATP5PD PPP2CB ZDHHC24 MAP4K2 MIEN1 SRA1 SORT1 TSC22D3 PARK7 MRPL43 TMEM134 CYFIP2 PMPCB BSG DNAJC18 ANGEL2 FAM168A PHPT1
HDGFL3 PSMD7 LNPK BNIP3L ALAD ARPC3 MSL3B LOC730102 SWI5 BLOC1S5 BBS2 ITGAE DDB1 SUMF1 ST6GALNAC6 COMMD6 TUBGCP2 RPUSD2 ATP5PO MTMR6 PFDN4 NDUFA8 VPS13B GNAI1 EMC6
BANF1 NTHL1 MPI NOL7 CSTPP1 PAFAH2 HHAT PEMT SOD1 TSEN34 DENR RPL35A TBL1XR1 LOC100132167 TMED10 UQCR10 ACOX1 ZNF444 ZNF780A MOSPD3 DAZAP2 COX14 PRSS12 ZBED2 SLC35E3
PFN2 ATP6V1D SNHG32 MED19 SKP1 PRKAR2A CAPNS1 UBXN6 ATG4C PLCD1 PSMA3-AS1 ZNF33A MRPS34 GNPTAB ACTR1A ATPSCKMT TMEM33 UBL5 FBXO30 RSRC1 TXNL1 NTF4 ZNF500 RPS27A SLC35D4
CLCC1 EIF4H GLB1 PREB MARCHF2 SLC25A15 TWF1 LOC100506990 HPF1 SUPT16H ACTR10 DTWD1 SEPTIN7 SLC41A3 RNF128 THRA FNBP1L COMT VAT1 WIPI2 B3GNT1 COA5 SNX21 EXOC4 NICOL1
GOT2 RCN2 PDCL PET100 LOC283788 RAB7A TMEM160 NUBP1 SYNCRIP DYNLRB1 HAUS1 TPGS2 GOLM2 SAAL1 ATP5MG LAMP2 SPAST TMED4 METTL26 TERF1 SAC3D1 NR2C1 ZNF528 GAS5-AS1 FKBP1A
LOC400684 RARRES2 MRPL34 DEF8 DNASE2 NARF BLVRA RFWD3 PAFAH1B3 NDUFC2 METTL9 ACTR5 DDX6 C12orf60 OST4 MXD4 NDUFAF3 MTPN PEPD DND1 BRD3OS STOX2 TSPAN6 ACSF2 C17orf58

Study: GSE47960
Link: http://www.ncbi.nlm.nih.gov/geo/query/acc.cgi?acc=GSE47960
